BRD-K61831307
Homo sapiens, Harmonizome dataset LINCS L1000 CMAP Chemical Perturbation Consensus Signatures

Set type: small molecule perturbation
Association: gene-small molecule associations by differential expression of gene following small molecule perturbation
Measurement: gene expression by L1000 assay

Increased expression (272):
PTPN1, ZNF672, KDM5B, BDH1, RRP8, C2CD2L, SLCO3A1, ANKRD49, GAB2, GSTZ1, TJP1, INTS5, SPTLC2, ZBTB14, TRAF2, TTC4, HNRNPA0, LILRB2, DDX27, SAA3P, SRF, EMSY, LMNB1, ETS2, GVINP1,
CHERP, RNF122, PEX2, IFNA21, GFM1, SMARCA4, TMEM156, IMPA2, EPS15L1, TPX2, BMP7, SCEL, GGTLC2, ZSCAN9, FBXO46, GSTM2, PMAIP1, CDK12, SSBP3, AMBRA1, KIFC1, PLEKHG3, ASH1L, SETD1B, MRM2,
METTL13, GDAP1L1, BICRA, OR1D2, POLR3C, CFP, NFRKB, COG4, EFCAB14, HCK, CPSF7, PHLDB1, WT1-AS, TNFAIP1, COA7, KCNA10, P2RY10, THRB, ZNF574, MAP3K1, AMOTL2, TNFRSF13B, PSMC1, AP1M2, POLD3,
PVT1, FASLG, TAF15, CCNA1, RESF1, APOL5, PIK3CD, WT1, RAD9A, ELK1, PTPN21, RNASE2, STX3, TSHB, NTNG1, GGA3, DHX16, WDR74, IL18, NPR1, RSF1, DPH2, KMT2B, VENTX, SETD1A,
RBM4, PRDM14, TOMM40, DUSP7, QTRT2, H2BC12, IL13, LGALS8, ITGB3, EZH2, CLDN1, FCHO1, THEMIS2, IGSF9B, KLK11, CCDC9, PUS3, TESK1, PSMD5, GPSM2, PRPF19, HBE1, DENND4B, TROAP, LILRB1,
VPS37C, CLCF1, TRAPPC14, ARHGAP45, NPPA, ZXDB, IPO8, PITPNB, BRD1, DENND1C, CENPC, ZNF250, DTX3, RPS6KB1, ZNF318, HNRNPUL1, KLC2, GPATCH4, HTR1D, IFNA7, GBP2, NOL11, TEAD3, GLS2, POLG,
TUT1, NOP56, MTMR2, CEACAM21, MC5R, KIF21B, NDST1, SOX4, RPL7, RPRD2, ZNF146, NR5A1, SUPT5H, TYRO3, SRSF11, INTS8, RGS3, TAS2R13, CPSF1, CD47, NUDT7, ASF1B, GTF3C4, THOC1, ZNF646,
KAT5, SAMD9, KDM2A, MS4A2, PANX1, INE1, RGS14, PPP1R13L, IL12B, RPSA, NCR3, SLC6A20, CADM3-AS1, DOLK, E2F4, MGAM, TRIM21, ASCL3, BEGAIN, ELAVL3, NPVF, IL18BP, PRCC, PARP1, PAPPA,
KNOP1, EHD1, TAS2R1, SCP2, CCL23, NYX, GAS8-AS1, GFRA4, TIMELESS, ALKBH4, OR2S2, RNASE3, OTUD4, ARFGEF1, MUS81, HSPB8, NOX5, ST3GAL1, FRAT2, INPPL1, CHRNA10, TOE1, DRD5, FAM182A, TIMM22,
TUBA8, NOTCH2, MAML3, UVRAG, FOXK2, HROB, MEGF9, ITCH, PRPF3, SLCO1B3, ADGRE1, ARHGAP6, RPS6KB2, UNC119, LINC00652, ANP32B, TLL2, TCL1B, ZNF507, RBM4B, TNFSF8, CHRM2, PTAFR, DIAPH2, CELSR2,
SF3A1, PAX8, IFNA16, AKAP13, KLK10, IFNA14, NSUN5, DSCR4, AIRE, CFL1, PRDM5, ARVCF, CHD1L, GREB1, EGLN2, GATAD2A, MPRIP, SLAMF1, MYO16, GEMIN4, PRMT2IP, FRAT1

Decreased expression (210):
PSCA, SERPINA3, GAA, OSBPL1A, PPP1R3C, GLT8D2, SPINK1, CSN3, OXCT1, TPD52, FZD7, OXSR1, FABP4, TIMP3, CROT, UGP2, PCBD1, ARHGAP12, PAMR1, PLA2G10, ADM, SLC27A6, CHPT1, ARHGEF9, LDLRAD4,
IQGAP2, GEMIN8, DDIT4, C1orf54, TRDMT1, PEX7, DECR1, EIPR1, SERPINF1, GCFC2, COL8A2, FABP5, LGI1, ATP1A2, RARRES1, AGPAT5, APOO, HNRNPA3, MRPL40, NRN1, ANKRD28, SLC35D2, ZEB1, ADAM9, DAP,
FGFR1, TMEM14A, TMT1A, MAP2K6, SLC4A4, HAND1, SPACA9, EIF4EBP1, SRPX, JAM2, SH3BGR, HADHA, PAM, CLPS, NRG2, FBLN5, BCKDHB, SDHAF3, CHI3L2, MCCC2, SYNJ2BP, PRSS1, HMGN5, NEDD4L, CTNND2,
ART3, KLF9, CSRP2, STON1, RHOQ, SACS, SDF2L1, NDUFAF3, CTRB2, PCOLCE2, PHYH, TOX, PDK3, G6PC3, TMEM208, FAM234B, MAGT1, KCNJ12, HIBCH, GOLIM4, FABP7, ZNF423, ERO1B, SLC2A10, PMS1,
TFB1M, DST, BCAR3, FKBP1B, G3BP2, FN1, MCOLN3, LOC730101, PIGP, FAM174B, AP3S1, ANK2, CBR4, AZGP1, PDIA5, ZKSCAN1, CLCN5, PRKN, ROPN1B, MINPP1, COPZ2, PNLIPRP1, TNKS, GOLM1, RAP1GAP,
ABHD2, PDIA2, SEZ6L2, CAND1, PNMA2, MANF, MPV17, TUBA1A, PDIA6, NAA80, PPIC, DDOST, NRTN, AMOT, PACRG, KLHL3, MBD1, ORC3, PTER, STK39, MYL6B, HSPA4L, PROM1, SPATS2L, AKIP1,
GABRP, SYT17, FAIM2, MMP11, ENPP1, FABP6, CTRC, PITPNC1, SRI, STEAP1, PDGFRL, UAP1, CAPN6, MYF6, DDT, DGUOK, JAM3, NT5C2, UPK2, TBC1D5, NME4, LMO2, P4HA1, CXXC4, NKX3-2,
EN1, FZD3, PYGL, GLT8D1, SYNM, CBFB, STAC, CPA1, ID2, DDR2, RNF128, MYOC, PDZRN3, POLR3G, ERLIN2, NSUN6, MAN1A1, MGP, BBIP1, IQCK, SSR3, TOM1L1, PNLIPRP2, ZNF91, VGLL1,
ACTR6, HDAC4, TRAPPC2L, DTNA, LEF1, FSTL1, SFRP5, CD99, STC2, GALNT2
